IRF6 (DataSet_01_101)
Homo sapiens, KnockTF

Method: differential expression after knockdown or knockout of a transcription factor or cofactor; direction is not given

Most changed genes, in the source's order (500):
S100A8, CHI3L1, ARG1, HBE1, CEACAM8, S100A9, UCA1, P2RX5, HBZ, ANKRD36BP2, SLC10A4, MNDA, EPCAM, PAQR9, BPI, S100P, IL1R2, ART4, SLC30A10, PCSK9, SLC4A1, UBASH3A, TRIM10, CSTA, WFDC1,
TMEM158, CEACAM6, TSPYL6, PADI4, KRT13, LRP11, FBN2, RASSF2, TNNT2, CTSH, FPR1, WT1, DPY19L2, FHDC1, IRF6, UPK1A, IL7, ANXA3, IFITM1, NBL1, APOC1, AIG1, IGLL1, RTN1, FCN1,
IFI16, TRIM29, PABPC4L, DENND2D, MGAM, SLC2A10, EMP2, BASP1, CKAP4, MMD, GALNT6, NKG7, ZNF114, SLC7A11, TUBG2, BSPRY, KHDC1L, HOOK1, PRAM1, ALDH1A1, HSD11B2, PLAAT4, CFAP95, ACSL6, IRGM,
RASD1, ZSCAN16, FAM89A, PTPRR, PLXND1, SLC30A1, ANKRD37, SLC22A4, CRYBG1, PTX3, EPSTI1, CPEB4, EVI2B, PDZK1IP1, IFIT1, GAPT, ALOX5AP, RUNX1T1, HCK, RGL4, CYP1B1, ST3GAL6, PRR15, NEFH, DLK1,
CA1, CDA, POFUT4, GRTP1, APOBEC3A, KIF26A, SLC16A9, GIMAP2, ASB9, CPA3, H1-0, LTF, CLEC12A, GDF11, TRIM6, TLE1, PPP1R16A, CD300LF, PALM2AKAP2, ISG20, GYPA, SERPINB10, GNA15, KLF2, SUCNR1,
GYPE, MEX3A, TIMP2, CASP6, PSMB9, CNKSR3, IL6ST, MIPEP, SACK1B, PKHD1L1, SLPI, PRR5-ARHGAP8, SLC25A37, FRY, SEMA4C, MS4A3, E2F2, RGS20, LY75, NUDT4, ABCG2, NANOS1, DDN, PTGES, MATN2,
CD69, ACOT4, BNIP3, B3GALNT1, ATP1B1, COTL1, HLA-B, AHRR, FAM107B, SH3GL3, HMOX1, SMAD7, UBXN10, DMXL2, RAB38, ISYNA1, TYROBP, CR1L, SLC22A16, VSTM1, MT2A, CEACAM4, SERINC5, KCNK1, DLG4,
LRG1, LIAT1, MT1G, LST1, MPO, GDF15, BST1, ZNF165, IL10RA, RGS9BP, LIN7A, PRSS23, SLC7A5, MCTP1, GBP3, EGFL7, TTLL7, CABP7, SRRD, CPNE2, WDR54, SIGLEC5, CASP1, IFI27, TNFRSF21,
PARVG, PHGDH, GCHFR, PIMREG, UPP1, ADORA3, SLC26A2, PRG3, MAN1A1, S100A16, ELANE, SACK1A, HES1, FBN1, PTGR1, KCTD12, SPAG4, CTTNBP2, H4C6, SH2D3A, C1orf210, AKAP12, ORM1, FRMD3, PFKFB4,
GALNT3, TRIB2, SCARB2, S100A12, SDC4, KCNJ2, TPSB2, IRF2, JAZF1, ATP1B2, CLEC4A, CDKN2AIP, ASS1, TSPAN2, ULK1, HPS4, SLC12A6, AGPAT4, BPGM, PFN2, QPCT, KBTBD11, H19, PMP22, PHACTR1,
TRPC6, CBX7, PAQR8, MANEAL, SLC41A1, TMEM45A, GCNT1, C15orf62, KCNK5, CD48, RUNDC3A, HLA-A, TFEC, UBE2H, EPHB4, SMOX, GIMAP6, EPB42, CMIP, MIF, CNDP2, VPS37B, ZNF395, RBM38, TP53RK,
PLOD1, FZD3, ARHGAP22, KLHDC8A, MYO1E, MFAP3L, IL18R1, KHK, ZC3H12C, EPHB6, NUCB2, SASH3, ATF3, STMN3, CORO1A, LOC646762, ACP6, RPS21, PTGER2, PNMT, CEBPB, ATP10D, SAMSN1, FBXO30, FMNL2,
PPBP, TEX9, TACC2, PELI2, BACE2, PAG1, TUBB2B, ZNF185, GOLM1, GPI, APOE, PSTPIP1, EPB41L3, LOC730101, TCN1, JDP2, TSPAN33, SYNGR1, ITGA8, BCL2A1, MUC1, ANXA9, APLNR, PLCL1, ZNF292,
TET1, CEBPA, PANK1, PIR, TSPAN5, PPP1R14A, C1orf162, HIPK2, PM20D2, RNF43, TMEM140, NIPSNAP1, DUSP6, PLK2, TNS3, FBXO16, IFI30, HLA-H, PEX26, IRAK2, AQP10, KANK1, NAF1, APOL6, IL1R1,
WWC3, CHST2, RPL39L, ANPEP, RETN, CDC42EP3, CRACD, ABCC13, SEMA4B, GBP2, DSG2, TIPARP, GPNMB, SLC35E3, C2CD2, OLFML2B, ZNF521, RAB31, PPP1R3C, HLA-C, TTC8, BPHL, DEXI, OSBP2, EFHB,
ARL5B, MARVELD1, CTH, ARHGEF6, RHCE, DYSF, COQ10B, PTP4A3, LYZ, ATP2B4, CLEC5A, ABHD5, SLC46A3, ECH1, TPSAB1, STON1, TRIB3, PGM2L1, RGS9, CEBPG, GPCPD1, GLIPR1, DUSP5, MAP7, HEG1,
PLA2G12A, LILRB3, FAM162A, EGR2, RLN2, GIPC2, DEFA4, RHD, HLA-L, KICS2, SOX6, VIM, CLCN3, SEMA4A, PRKCH, ITGAM, AMT, BTG2, EXOC4, SLC2A1, LRRC15, GLCE, FSCN1, CEBPE, DNMBP,
IL2RB, RIN3, IER3, TMEM154, SORL1, FYN, TRAF5, RPGRIP1L, PPARA, HP, MS4A2, TNRC18, PTPRE, RTP4, ACSL5, DDIT3, CNRIP1, NLRC5, ADRA2A, SLC3A2, ABHD14A, SALL2, HIVEP2, KIAA0040, MCM3AP-AS1,
SYTL3, ALAS2, CTSO, ADAM9, ZFP82, TBCK, SESN2, PCYOX1, SRGN, SRD5A3, TSTD1, MICALL2, GSTP1, NCF2, IFT70B, TCEAL4, SLC22A15, RNASE3, GBE1, MLYCD, LBH, RNASE1, HLA-DRA, IFI44L, FAM171A1,
NOD2, TAF4B, PKIA, TEX56P, CRIM1, RSAD2, ACP5, TNS1, ATP9A, TRIP6, IGSF6, GALM, MID1IP1, TMEM231, ZNF667, SERPINB6, BBS2, CELSR2, PIGV, BTG1, HSPA4L, ORM2, PECR, CA8, MBLAC2
